2-Bromophenethylamine
Homo sapiens, Enrichr library Proteomics Drug Atlas 2023

Set type: proteins whose abundance changes after treatment with a compound
Resource: https://www.nature.com/articles/s41587-022-01539-0

Up-regulated or higher (144):
- TMCC3 (transmembrane and coiled-coil domain family 3)
- MSX2 (msh homeobox 2)
- THAP1 (THAP domain containing 1)
- ZDHHC12 (zDHHC palmitoyltransferase 12)
- PDP2 (pyruvate dehydrogenase phosphatase catalytic subunit 2)
- SBSN (suprabasin)
- PRG4 (proteoglycan 4)
- SLC6A17 (solute carrier family 6 member 17)
- POTEE (POTE ankyrin domain family member E)
- PRR3 (proline rich 3)
- SERPINC1 (serpin family C member 1)
- NAGS (N-acetylglutamate synthase)
- PMFBP1 (polyamine modulated factor 1 binding protein 1)
- HERC3 (HECT and RLD domain containing E3 ubiquitin protein ligase 3)
- KLHDC3 (kelch domain containing 3)
- NUDT6 (nudix hydrolase 6)
- FOXD2 (forkhead box D2)
- SARDH (sarcosine dehydrogenase)
- SETD9 (SET domain containing 9)
- CEP72 (centrosomal protein 72)
- AFG1L (AFG1 like ATPase)
- CKS2 (CDC28 protein kinase regulatory subunit 2)
- CETN1 (centrin 1)
- COX11 (cytochrome c oxidase copper chaperone COX11)
- GLI2 (GLI family zinc finger 2)
- VWA5B2 (von Willebrand factor A domain containing 5B2)
- RELL1 (RELT like 1)
- KMT2B (lysine methyltransferase 2B)
- NOP10 (NOP10 ribonucleoprotein)
- LPIN3 (lipin 3)
- IGF1R (insulin like growth factor 1 receptor)
- CYBA (cytochrome b-245 alpha chain)
- EIF4EBP2 (eukaryotic translation initiation factor 4E binding protein 2)
- HSD17B7 (hydroxysteroid 17-beta dehydrogenase 7)
- SLC4A3 (solute carrier family 4 member 3)
- MCRS1 (microspherule protein 1)
- ING5 (inhibitor of growth family member 5)
- COX10 (cytochrome c oxidase assembly factor heme A:farnesyltransferase COX10)
- SGCB (sarcoglycan beta)
- TLE2 (TLE family member 2, transcriptional corepressor)
- UBIAD1 (UbiA prenyltransferase domain containing 1)
- CASP10 (caspase 10)
- C1QTNF3 (C1q and TNF related 3)
- NDST1 (N-deacetylase and N-sulfotransferase 1)
- RCOR1 (REST corepressor 1)
- RAD51B (RAD51 paralog B)
- FGF19 (fibroblast growth factor 19)
- DEPDC5 (DEP domain containing 5, GATOR1 subcomplex subunit)
- SLC25A38 (solute carrier family 25 member 38)
- ZNF777 (zinc finger protein 777)
- BLOC1S4 (biogenesis of lysosomal organelles complex 1 subunit 4)
- PRKAA2 (protein kinase AMP-activated catalytic subunit alpha 2)
- CYTH1 (cytohesin 1)
- PDE4A (phosphodiesterase 4A)
- TMEM208 (transmembrane protein 208)
- TMEM132A (transmembrane protein 132A)
- TMEM63B (transmembrane protein 63B)
- LRRC1 (leucine rich repeat containing 1)
- ULBP1 (UL16 binding protein 1)
- RNF4 (ring finger protein 4)
- PRAME (PRAME nuclear receptor transcriptional regulator)
- HAPLN3 (hyaluronan and proteoglycan link protein 3)
- TSPAN4 (tetraspanin 4)
- CAPN15 (calpain 15)
- SCAP (SREBF chaperone)
- ACD (ACD shelterin complex subunit and telomerase recruitment factor)
- COQ7 (coenzyme Q7, hydroxylase)
- ZBTB17 (zinc finger and BTB domain containing 17)
- RPS21 (ribosomal protein S21)
- TET3 (tet methylcytosine dioxygenase 3)
- DERPC (DERPC proline and glycine rich nuclear protein)
- IFT22 (intraflagellar transport 22)
- RNF26 (ring finger protein 26)
- MCRIP2 (MAPK regulated corepressor interacting protein 2)
- BCORL1 (BCL6 corepressor like 1)
- TIMM17B (translocase of inner mitochondrial membrane 17B)
- ERO1B (endoplasmic reticulum oxidoreductase 1 beta)
- PSEN2 (presenilin 2)
- ARAP2 (ArfGAP with RhoGAP domain, ankyrin repeat and PH domain 2)
- DNAJC25 (DnaJ heat shock protein family (Hsp40) member C25)
- RUFY3 (RUN and FYVE domain containing 3)
- ATXN7L2 (ataxin 7 like 2)
- SELENOK (selenoprotein K)
- UBTD1 (ubiquitin domain containing 1)
- AGTRAP (angiotensin II receptor associated protein)
- EMC10 (ER membrane protein complex subunit 10)
- WWC3 (WWC family member 3)
- DCLRE1B (DNA cross-link repair 1B)
- SLC35F2 (solute carrier family 35 member F2)
- TSPAN33 (tetraspanin 33)
- SEMA4C (semaphorin 4C)
- RFXAP (regulatory factor X associated protein)
- ZBTB38 (zinc finger and BTB domain containing 38)
- RBP7 (retinol binding protein 7)
- GSKIP (GSK3B interacting protein)
- GPN3 (GPN-loop GTPase 3)
- ATMIN (ATM interactor)
- METTL6 (methyltransferase 6, tRNA N3-cytidine)
- NR1H2 (nuclear receptor subfamily 1 group H member 2)
- LGALSL (galectin like)
- RFLNB (refilin B)
- TSPAN14 (tetraspanin 14)
- ZNF587 (zinc finger protein 587)
- ARL6 (ARF like GTPase 6)
- PIAS3 (protein inhibitor of activated STAT 3)
- DMD (dystrophin)
- VWA3B (von Willebrand factor A domain containing 3B)
- LRRC7 (leucine rich repeat containing 7)
- RAB29 (RAB29, member RAS oncogene family)
- GAREM1 (GRB2 associated regulator of MAPK1 subtype 1)
- MYO18B (myosin XVIIIB)
- RBBP9 (RB binding protein 9, serine hydrolase)
- DPH6 (diphthamine biosynthesis 6)
- TTLL4 (tubulin tyrosine ligase like 4)
- ADGRG1 (adhesion G protein-coupled receptor G1)
- ABHD3 (abhydrolase domain containing 3, phospholipase)
- TMEM101 (transmembrane protein 101)
- FGFR1 (fibroblast growth factor receptor 1)
- RAB36 (RAB36, member RAS oncogene family)
- TYRO3 (TYRO3 protein tyrosine kinase)
- MTFMT (mitochondrial methionyl-tRNA formyltransferase)
- RANBP6 (RAN binding protein 6)
- LAMP2 (lysosome associated membrane protein 2)
- SOX12 (SRY-box transcription factor 12)
- SLC38A5 (solute carrier family 38 member 5)
- DISP1 (dispatched RND transporter family member 1)
- COMTD1 (catechol-O-methyltransferase domain containing 1)
- VGF (VGF nerve growth factor inducible)
- BAHCC1 (BAH domain and coiled-coil containing 1)
- FCHO1 (FCH and mu domain containing endocytic adaptor 1)
- ARID3B (AT-rich interaction domain 3B)
- SLC7A2 (solute carrier family 7 member 2)
- TBC1D31 (TBC1 domain family member 31)
- CDC25A (cell division cycle 25A)
- UBE2B (ubiquitin conjugating enzyme E2 B)
- RHOD (ras homolog family member D)
- NPHP3 (nephrocystin 3)
- GLB1L2 (galactosidase beta 1 like 2)
- TTN (titin)
- TPCN1 (two pore segment channel 1)
- MARK4 (microtubule affinity regulating kinase 4)
- STK17A (serine/threonine kinase 17a)
- ERN1 (endoplasmic reticulum to nucleus signaling 1)
- PCNX1 (pecanex 1)

Down-regulated or lower (144):
ARL4A, TNKS2, ZNF2, CDKN1A, CBR3, SH3RF2, PPP1R2B, ZBTB44, WDFY3, TMCO4, PIP, CINP, ABTB2, ACTR3B, IFI30, MYO1G, PLEKHG5, APOBEC3F, IL13RA1, ZNF428, LSM7, MSLN, CLN3, TOB1, CORO2B,
ZNF700, ARL2BP, IRF9, CEBPZOS, INSR, GPATCH3, PPTC7, CCNDBP1, PDE5A, ZNF124, STRIP2, PKHD1, DUSP14, USP27X, JRKL, AAMDC, RBMS1, IRF7, TCEA2, MYPOP, EPDR1, EEF1AKMT2, MYH15, UBE2G1, PPP1R2,
SCYL3, CRY2, AZGP1, DPY30, SGTB, GSE1, PXMP2, MTHFR, KCNK5, MADD, PALB2, ATPAF2, SH3YL1, ABCB1, CELSR2, PIP5K1C, PLEKHG1, SLC35F6, TSTD2, PRKAG1, SDHAF4, MTSS2, MCFD2, LIPH, MSMO1,
ESYT2, AGPAT4, PRDM16, MFAP3, TBC1D7, CRIP1, ELL2, SLC6A8, CNBP, HECW1, IGBP1, MIEN1, SGTA, SYAP1, KCNAB2, NAA80, TMEM102, GRAMD4, ANKRD12, MIIP, KLF10, NAP1L1, MRPS14, SS18, PDIA4,
CLN8, HOXA7, EIF4EBP1, TMOD1, ZNF544, RALGAPA1, TNFRSF6B, SYTL2, ZNF436, TWSG1, SRXN1, GNPTAB, GGPS1, ZNF503, ANKRD39, ACE, ALG14, NIPSNAP3A, TEPSIN, FAM110C, UBXN2A, HSPA12B, ACTL8, ATPSCKMT, PROS1,
BAG3, ZNF12, IGFBP5, CDK10, AKTIP, MT1F, PLXND1, HNRNPA1, NPDC1, PTMA, POLQ, ZFYVE28, TMEM263, S100A5, LDHD, FAAH, ZDHHC21, ABITRAM, DST
